Gene list: POLL
Species: Homo sapiens
Database: Harmonizome dataset CM4AI KOLF21J CRISPRi Gene Perturbation Atlas
Description: polymerase (DNA directed), lambda. This gene encodes a DNA polymerase. DNA polymerases catalyze DNA-template-directed extension of the 3'-end of a DNA strand. This particular polymerase, which is a member of the X family of DNA polymerases, likely plays a role in non-homologous end joining and other DNA repair processes. Alternatively spliced transcript variants have been described. [provided by RefSeq, Mar 2010] (NCBI Entrez Gene Database, 27343)
Set type: gene perturbation
Association: gene-gene perturbation associations by differential expression of gene A following perturbation of gene B
Measurement: gene expression by RNA-seq

Increased expression (269):
MFAP5, TARM1, PABPC1L2A, DLL4, GDF6, SETSIP, HBZ, TAS2R19, MPL, MOV10L1, GALR3, KCNE1, USP50, C19orf67, MYCT1, SBSN, GFI1, RFPL2, PGA3, TRAT1, NRROS, ZNF556, IL1R2, ZAP70, SPX,
PCDHGA11, KRTAP4-1, PFKFB1, NPR3, MEIG1, FXYD2, FBXL8, TTR, OR14A2, FOXC1, PCDHGA12, SGCA, PRG4, GSTT2, OIT3, SOAT2, NMUR2, SYT15, PNLDC1, SPAG8, OR52E5, LEP, TMEM215, CCDC17, FCGR2B,
NPIPB9, ZIC4, SLC22A14, SCRT2, OVOL3, FABP9, GJA9, GJA4, SLC6A18, OR2A7, ATP13A5, PCDHB11, ARL5C, PTPRH, GGT5, GGT6, IRF8, PRB2, HPR, PCDHA7, IL31RA, PDE6A, PDE6C, CCR4, PNMA5,
CDKN2A, ADTRP, CXorf65, VSTM2A, ELSPBP1, DMRTC1B, ASB17, GABRA4, ZNF467, EPPIN, AWAT1, MYO7B, LAX1, SLC6A3, PI16, SERPINA12, RAI2, HEATR9, OR8A1, HCRTR1, S100G, SMPX, EMX2, ISL1, TEX19,
CIROZ, C8orf89, ILDR2, SAMD5, PLPP4, MSR1, RIPPLY2, TG, KCNN4, TBXT, CAMK2B, CAMK2A, TMEM61, GOLGA6A, SPATA3, CDH19, ALDH3B2, MAB21L2, ODF1, P2RY13, CD200R1, SIGLEC10, SPATA18, UBE2L5, MEIS1,
AKR1C8, SMIM43, RHEX, LOC124906010, BTG4, ZNF475, ITGAD, POU4F1, ERVV-1, DLX3, PRH2, CTSS, BNIP5, DIPK1C, CHCT1, NYX, LY6G6D, NMBR, IGIP, BCL2A1, TMPRSS3, POTEJ, FMOD, CARNS1, ADGRG3,
ACSM4, TOPAZ1, PNLIPRP1, CCER2, TRAPPC3L, HSPB9, AQP1, ITPKA, SDSL, IFNE, TMPRSS15, RNF148, LRRC31, SLC2A9, GRAPL, PTCRA, CACNA2D4, CHAD, RORC, SPATA32, GPRASP3, STYXL2, SMIM41, HBE1, TMEM275,
OTC, ARX, FAM237B, AQP8, PLAAT4, CXCR6, KCNK3, PTH1R, CCL25, LTB4R2, ZP2, MYH4, ROPN1L, PCDHGB2, RAG1, ALOX12, TCL1A, NUTM2G, TAPBPL, AMZ2, ICMT, MARCKSL1, OR1F1, CLEC4A, TSNAXIP1,
APOB, CSPG4, TNFSF9, SYTL5, NPB, PCDHB14, MAMDC4, ZNRF1, FBXO27, BEX1, BCOR, ATP6V1H, SLC9A8, GPR173, EFHC2, ADAM11, EPB41L5, ZDHHC11, ZFTA, GAS2, MED7, DNAJB6, CDON, BAD, FRRS1L,
FANCA, PAG1, ACKR4, SLC5A12, AKAP9, RB1CC1, PRSS51, CCDC38, STRIT1, CYFIP1, OTUD5, ZNF343, COBLL1, MRPL10, MMP17, LYAR, CNOT6, CDC16, BEX3, ZNF134, FAM50A, PIK3C2B, ZFAND1, NELFA, ZDHHC14,
STAT3, ARMH4, AKNA, COL13A1, UBASH3B, GPR161, KIF20B, IPCEF1, NRL, TPI1, MICU3, NUDT19, CSNK1A1, LIG1, RPL27A, SLC39A9, ANKMY2, IKZF2, FASTKD1

Decreased expression (111):
UPK1B, ABI3BP, GABRB1, SPN, ABCC11, GNA15, ERAP2, COL15A1, FGF4, ADRB1, BOLL, WDR64, HSH2D, CD8B, CYP26A1, ADRB2, GPRC5A, ZNF804B, PTPRB, PCDHA1, OR52N2, GYS2, RNF17, CRACDL, TCL1B,
FAT2, IDI2, TBC1D3L, CHRNA6, MUSTN1, MYORG, HTR3E, TTBK1, STK31, CPHXL2, ADPRH, GRK3, RIOK1, SPDYA, FRMD3, MARCHF11, CSF1, ZDHHC11B, NACAD, APOBEC3G, TNIK, NEK6, B4GALNT3, MAFK, CROT,
MORF4L1, FGFR1, CCDC186, VAMP2, PTGES3L, MIPEP, TMEM183A, ZNF548, SKIC3, MAGOH, SH3BP5, IQCH, THRB, FAM131B, GLIPR1, PTPN5, NPY5R, TRIM68, SIT1, KCNJ2, HID1, CFAP57, ASH1L, ZNF768, PAGR1,
ZEB1, LMOD1, HJV, CSAG3, CCK, SLC51A, DMAC1, SPR, SMAD9, G2E3, KDM5C, DRC11, MRPL24, SLC25A22, DENND3, CACNB2, APOBEC3C, ZNF483, GOLGA5, SYT12, RUNX2, RIMS2, ILF3, GVQW3, DENND4C,
CHERP, CRK, SHISA4, TMEM69, SHOC1, ATRAID, ST3GAL5, ACTN3, TRPC4, ABHD3, BANK1
